CPC006 SNUC4 6H-tg101348-11.1
Homo sapiens, Enrichr library LINCS L1000 Chem Pert

Set type: genes differentially expressed after treatment with a drug or compound
Resource: https://clue.io/

Up-regulated or higher (85):
CDK13, APMAP, PTPRJ, ZNF79, TRIM13, ZNHIT2, CDC14B, RTN3, FBXO24, ZNHIT6, RASA1, TRIB3, HUNK, TAOK2, ETF1, PRPF4, PRG4, C5, ZNF862, CAB39, BCAR3, AOX1, AAK1, IL22RA1, MAB21L1,
KCNK5, CMAS, SLC25A4, TM9SF1, CD33, KDM4A, PPIA, FSD1, BAX, H2BC8, PTPN21, NPHP4, CD58, HEMK1, COPS7B, CHD8, APOE, COL4A3, ZNF821, ATXN2L, HDC, ALDH1L1, ITCH, CBLL1, DISC1,
NFIB, CRYGC, KRIT1, HUS1, PDIA5, XPNPEP2, MFNG, PAGR1, APOOL, GUF1, TLCD3A, AHR, MARS1, BNIP3, C2CD2L, HMOX1, ZNF783, RASGRF1, COPS8, ADH5, AAMDC, PKP3, CCKBR, EMG1, STX1A,
IFT122, C1QA, MSX1, COX7B, SLC25A46, ZNF91, EPB41L1, ACOX1, ATAD2, ZNF83

Down-regulated or lower (105):
ABHD2 ACSBG1 ACTL7A ACVR1B ADM ADSL AHNAK AK2 AKR1C1 ALDOA ALX3 AMZ2 ANGPT2 AP3S2 APEH AQP1 ARHGAP35 ARHGEF15 ARL3 ARPC2 ART1 ASIC2 ASMT ASPH ATOX1
ATP2A3 ATP6V1D ATP6V1E1 ATXN7L1 BAZ2A BGN BLK BLTP1 CCL19 CCL5 CD163 CDC5L CLEC1B CLN5 CLSPN CORIN CRB1 CRTAP CRYZ CTSD DHRS2 DIP2A DOK4 DPYSL4 EHMT1
EMC7 EPHB1 ESR1 FAIM FAM149B1 FKBP1A FOXG1 GABRR2 GATA1 GATA3 GPR22 HNRNPH2 HOXA11 HOXD10 HTRA1 KDELR2 KRT4 LBP LHFPL6 LILRA5 LONP2 MGRN1 MRPL15 MUSK NPEPL1
NTRK2 OR1D2 PHKB PIP4K2C PKLR PLSCR1 POP4 PPIL2 PPP2R5D PTBP2 PTK2B PTPRO RECK REEP4 RFX5 RPA1 RREB1 SH3BP5 SMNDC1 SOX11 SPATA6 SPATA7 SPINK2 TMEM94 TNFAIP8
UBE2J1 UBE3C USP14 UTP25 VAV3
